# Lonafarnib

Organism: Homo sapiens
Source: Enrichr library LINCS L1000 Chem Pert Consensus Sigs
Set type: genes differentially expressed after treatment with a drug or compound
Resource: https://maayanlab.cloud/sigcom-lincs/#/Download

Up-regulated or higher (243):
ACSL5, ADGRG2, ADIRF, AEBP1, AKR7A2, AMIGO2, ANXA1, ARG2, ARHGAP29, ARHGEF10, ASNS, ASPH, ASS1, ATF4, ATP1A2, ATP5F1E, ATP6V1D, AVIL, AZGP1, B9D1, BBX, BCAR3, BCL2L1, BGN, BHLHE41,
BMP6, BUB3, C7, CALCA, CBS, CCL19, CCL21, CCL4, CCL5, CD3D, CD72, CDH5, CDO1, CEMIP, CFH, CHAC1, CHN2, COL16A1, COL6A2, COL9A3, COLEC11, COPS5, CRABP2, CRYZ, CSF2RB,
CSRP1, CST1, CTH, CXCL9, CYBA, DDAH1, DDIT4, DEGS1, DENND2D, DHRS2, DIPK1A, DKK1, DPYSL2, DSE, EEF1A2, EIF4EBP1, ELOVL2, ELOVL6, ETV5, FADS3, FAM169A, FGL1, FHL2, FKBP11, FSTL1,
FTH1, FUT1, G0S2, GGH, GLRX, GMDS, GOLGA8A, GOLT1B, GPX4, GPX7, GTPBP8, GZMA, GZMK, HACD2, HERPUD1, HEY2, HMG20B, HOXC10, HOXC6, HSPA1A, HSPA8, HSPG2, HYOU1, ICAM2, IFI6,
IFITM2, IFRD2, IFT25, IGF1, IL15, IL17RB, INHBE, IRS1, ISG20, ITM2A, JAM3, KDELR3, KLHDC2, KRT14, KRT23, KRT7, KRT8, LACTB2, LAMA2, LAMP5, LCK, LGALS1, LHPP, LSM5, LTBP2,
LXN, LY6E, LY96, LYPLA1, LYZ, MAST2, MBNL2, MCAM, MGLL, MSLN, MTHFD2, MXRA8, MYBL1, N4BP2L2, NCK1, NDUFB8, NEFH, NELL2, NID2, NINJ2, NNMT, NPTX2, NR2F1, NR3C1, NRIP1,
NUCB2, NVL, OSBPL3, P2RX5, PAPSS2, PDCD4, PDE4DIP, PDGFA, PEG3, PHGDH, PIEZO2, PIK3C2B, PIPOX, PLA1A, PLA2G4C, PLAAT3, PLAAT4, PLAC8, PLEKHM1, PLPP2, POLE2, PPP2R3C, PSAT1, PTS, PWP1,
PWWP3A, R3HDM4, RABAC1, RABGGTB, RAP2A, RAPGEF5, RARRES1, RARRES2, RCN1, REX1BD, REXO2, RFX5, RGS5, RPS27L, RPS6KA2, RYR1, S100P, SAMD4A, SCGB2A1, SCUBE2, SELENOW, SEMA3B, SLC1A5, SLC20A1, SLC2A10,
SLC38A1, SLC7A1, SLIRP, SNAI2, SPON2, ST6GAL1, ST6GALNAC2, STT3A, SYNJ2, TBC1D4, TGFA, THYN1, TIPARP, TM9SF3, TMEM176A, TMEM176B, TMEM39A, TMEM45A, TMPRSS3, TMSB15A, TPD52, TPM1, TRAK2, TRIM8, TSC22D3,
TSPAN8, TSPYL5, TUBB2B, UCP2, UGT2B4, USP6NL, VAMP1, VPS28, VWF, WDR45, WDTC1, WWC3, WWP1, XK, ZBED2, ZBTB20, ZNF302, ZNF423

Down-regulated or lower (249):
TNC, RAD23B, PLAGL2, FOXG1, YWHAH, SUPT16H, TNFSF10, ST3GAL5, PELI2, MBOAT7, TCN1, SINHCAF, NCKAP1L, PGD, CENPE, TRMT2B, G6PD, YME1L1, WDR1, S100A9, NOX1, FXYD3, CCDC47, TCAF1, CLASRP,
TRAPPC3, BPI, PDCD6IP, PDZK1IP1, GPC4, ID2, MRTFB, CARMIL1, PPP6C, CASP1, CORO1A, CUL1, AHCYL1, NLRP2, KLF4, RSL1D1, SLC2A5, CXCL1, ACLY, SNCA, AIFM1, MEIS2, AMMECR1, NRGN, MMP12,
SLC9A6, NUP205, FZD5, MCM10, PRPF19, OLFM4, MYLK, BCL11A, LEFTY1, VGLL4, HAT1, LAPTM4B, KDM3A, TKTL1, FOSL2, REL, FADD, CDC42EP4, RNASE2, CDC20, NAMPT, DUOX2, ITGAM, PI3, DCT,
HSPA4, PRTN3, IL13RA2, GRIA2, ZFP36L2, PLK1, MPHOSPH8, CXCL3, ACTG2, SERPINB2, DACH1, CPB1, TENT5A, COL4A6, CORO1C, SOX9, CHD8, SLC6A6, MALL, CTTN, ZNF91, S100A8, TPM4, ERBB4, CEACAM6,
ABHD17B, PDAP1, NRN1, ADGRE1, HSPA14, PSMD12, PAICS, HIRA, RAB11FIP1, SMARCD2, RRM1, CLCN3, GEM, GNA13, GJA1, CLCA2, HK2, NSDHL, FASN, VAMP7, PRPF4, GPM6A, ZNF331, TUBB, UBE2E1,
CD74, CTSG, UBE2I, MPO, MNDA, DNAJA3, CAPZB, F13A1, CXCL2, TCIM, TMEM158, UQCRC2, VCAN, CKB, AQP1, WDR45B, GPM6B, IRS2, RBM47, COG7, CXADR, RNASE1, MAPK6, PSMD3, PPL,
BLMH, RNASE3, PGAM1, PTP4A1, ELANE, TOX3, CDC42, EGR1, MITF, INAVA, LMO4, CLCA4, GSTP1, PLEKHB2, PEA15, SLC4A1, PRMT1, BTG3, SLC6A8, CLEC5A, DCP1A, CPA3, ZNF43, REG3A, HBD,
MCM3, PRAME, NCF2, ARPC5, HILPDA, IMPA2, TYR, SPINK4, NTS, UTP14A, SOSTDC1, COL4A5, GULP1, IDE, PARD3, AZU1, SELENOP, ZNF274, AKR1C3, DENND1A, ZNF430, DLD, ZC3H12A, IDH1, LRRN3,
PLPP3, CES1, SLC2A3, CLTB, ADAMTS1, TARBP1, EPCAM, GALNT7, GALNT3, HHEX, CCNB1IP1, GNAQ, NR4A1, ALOX5AP, WDR82, TJP2, PKM, CXCL8, NPIPB3, SPON1, RBM15B, CASP10, VSNL1, PLA2G2A, TAF15,
GRB2, FCGBP, DNAJC7, NPR3, MAP7, LMNB1, AQP4, TLK2, SLC44A4, FGFR3, S100A7, ADM, LMO3, CNN1, ID4, AK4, TREM1, UCHL1, ENO2, DLST, ALDH3B2, IKBKE, GPI, HP
